Organism: Homo sapiens
Source: Harmonizome dataset LINCS L1000 CMAP Signatures of Differentially Expressed Genes for Small Molecules
Set type: small molecule perturbation
Association: gene-small molecule associations by differential expression of gene following small molecule perturbation
Measurement: gene expression by L1000 assay

Increased expression (13):
- 1060P11.3
- ARNT2 (aryl hydrocarbon receptor nuclear translocator 2)
- CA2 (carbonic anhydrase 2)
- CD40 (CD40 molecule)
- CHI3L1 (chitinase 3 like 1)
- CPE (carboxypeptidase E)
- DEPP1 (DEPP autophagy regulator 1)
- GAGE3
- IGFBP5 (insulin like growth factor binding protein 5)
- IGL (immunoglobulin lambda locus)
- PPP1R3C (protein phosphatase 1 regulatory subunit 3C)
- PRTN3 (proteinase 3)
- RGCC (regulator of cell cycle)

Decreased expression (19):
OAS1, GOLGA8A, SLC26A2, BASP1, KIAA0485, LAPTM4B, MAP7, SLC27A2, ISG15, IFIT1, IFI6, ATP2B1, IFI27, RGS2, MBP, ASPA, ATF5, MEIS1, SOSTDC1

Gene list: BRD-K88556033_-666_A375_6.0_h_10.0_um
